estradiol_human_breast epithelial cells_GSE23500_ligand:130
Homo sapiens, Enrichr library Ligand Perturbations from GEO

Study: GSE23500
Set type: genes differentially expressed after treatment with a ligand
Resource: http://www.ncbi.nlm.nih.gov/geo/

Up-regulated or higher (331):
FOXC1, PEX5, FLOT2, GATAD2A, CAMK2N1, H4C3, EDN1, SNRPD2, TOMM7, MRPL51, MAPRE1, DPYSL4, RPS20, COX4I1, TMEM14B, MYADM, HSP90AA1, WDR6, KLF6, PGRMC1, RUSC1, IST1, LMNA, SH3GLB2, TXNDC17,
TRMT5, MKRN1, ROCK2, LCP1, CSK, YWHAQ, MAGED1, PLSCR3, JMJD8, ANXA2, TUBB, RPS28, NDUFA3, RPS4X, RPS14, PSAP, MMP7, HES4, HDAC1, THEM6, MMP12, SLC2A1, PLIN3, TALDO1, CD81,
NNMT, UBE2M, RBP1, MOK, NDUFA1, CD24, ADGRG1, HNRNPD, DNAJC8, MYLK, ZNF486, APEX1, IFITM3, S100A2, NOP53, CYBA, TRMT112, MDH2, TCAF1, PARK7, SERF2, AKR1C3, POLE3, RPS3A, KRT81,
ATP6V0A1, SEPTIN9, CNN3, LIPG, MAT2A, SERPINB5, MACROH2A1, NDN, EIF3K, GAS6, PSMB10, COX8A, PTTG1, AMY1C, GSTK1, SPNS1, FAU, RN7SL1, PCBP2, NDUFA8, KDELR1, MRPL54, RPL13AP6, PSMC3, YWHAH,
CRYAB, WDR18, PPIAL4A, EIF4A3, TIMM23, YWHAB, RRAS, CCND1, GLRX5, LAMA5, MIF, SSR4, PCLAF, RPS15A, PSMB3, IER3, VMP1, TMCO1, DERA, LGALS7, CDH3, KRT14, YBX1, ATF4, HLA-A,
COL4A1, SPINT2, PLOD1, KIAA1191, GIPC1, KRT19, FARSB, PSMB1, MRPS6, CLIC1, RIC8A, PPP2R1A, LGALS7B, ATXN2, HADH, TUBB4B, NOP10, MRPL37, SET, SCPEP1, IFITM2, PFDN5, CIRBP, ZFAND5, UBA52,
TIMP1, SVEP1, EIF6, NDUFS3, PPP1R14A, POLR2F, CALM3, RIPOR1, IMP4, GBP2, INPP1, YWHAZ, EIF4A1, RPL39, RPS19, EFHD1, DNAJA3, PSMB6, ACTG2, GJC1, RPL4, AURKAIP1, TMBIM6, ITPR3, TP53I13,
TPRG1L, TMEM51, RPL13AP20, CSRNP1, RHOA, AKR1D1, TMED10P1, ARL6IP5, TKT, MT1X, NDUFB10, S100A11, PNPLA6, PRDX4, PHGDH, CST6, MSRB2, WDR1, RPS9, GPX1, CLDN1, ENC1, CEBPB, RPL30, PPP1R15A,
CNDP2, S100A10, TACSTD2, RANGAP1, NCSTN, SLC44A4, CLTB, MGST3, SERPINA3, MSH3, HSPB1, FASN, SRSF4, TMEM258, DDOST, ID3, SLC44A2, ATP5F1B, SQSTM1, TM4SF1, SRPRB, AIMP2, EIF5A, AP1S1, RAB7A,
FSCN1, GPN1, ADSL, GTPBP6, PDE4C, DUSP14, CDAN1, CERS6, CNN2, RPLP2, DSTN, DDX39A, PRMT1, CTXN1, ALKBH5, CEMIP2, GLIPR1, SRSF9, SLC25A5, SUN2, TSPAN9, ATP6V0E1, DHRS7, ARHGEF18, RPLP1,
ESYT1, CSNK1G2, ORC6, COX7A2, TST, ZYX, YBX3, MRPL21, LEPROT, NFIB, EIF3E, CENPB, SCNN1A, LSM7, TCN1, TPD52L2, LILRB3, EEF1G, TRABD, LAPTM4B, TMED2, PDHB, ASCC2, LOC729603, TMED3,
PLCH2, KCNMB1, FKTN, GSTP1, RPS11, MFGE8, PEA15, HBEGF, PTBP1, LMCD1, ATP6V0E2, RAB10, SLC25A23, PLAU, RRAGA, SH3PXD2A, CCT7, DDA1, HSPA1B, COX6B1, TINF2, ALDOA, NAP1L4, TEAD2, CCR6,
CCNI, GABPB2, ARL2, RPL36, PNP, NME1, BRAT1, DKK3, ALDH9A1, TOMM40, SGSM2, RBX1, COMMD7, TAX1BP1, CHLSN, TMEM183A, RPL37A, RARRES1, ITIH5, EIF4G2, PSMB5, SLC7A1, IGFBP7, VIM, IL18,
P3H2, MICOS13, VAMP8, RCC2, SERPINE2, RABEPK

Down-regulated or lower (269):
RPL18A, EZR, MMADHC, DDX21, DAZAP2, S100A16, COX7B, DCBLD2, SEC11A, PUM3, COL1A2, COX7C, SLC20A1, NIFK, CMTM6, RND3, MRFAP1, GLTP, PSMA5, RPS27, UBXN4, HNRNPR, CCN2, TMEM123, COX17,
RPS6, RPS17, EPCAM, TAGLN2, SCG5, CXCL8, JTB, ESYT2, TNC, KRT17, RPL11, F3, MYL6, EIF4A2, RPL9, GOLGA3, CEBPZ, RPS16, TMEM158, EIF3L, IMPDH2, NUCB1, GTF2H5, DRAP1, MT1A,
BTG3, PSMD1, CCN1, CCL2, ENO1, HMGN1, SULF1, RPL8, CHCHD2, GNAS, PABPC4, PLOD2, CAPZA2, RPS2, KRT6A, RPS18, PALLD, ACTA2, TAF15, NSA2, SARAF, HMGN4, ARHGAP21, DNAJA1, CACNB3,
RBIS, COXFA4, ATP6V1A, EMP1, LDHA, BTF3, GNG11, HINT1, PRDX6, CDC37, CALM1, RPL27A, PXDN, NDUFS5, UFC1, SNRPB2, COL5A2, PCNP, CLEC2D, IL6, AHCY, RPL31, RPS5, NDUFB3, RPL6,
SCARB2, FTL, VASN, KPNB1, RBM22, COL3A1, TMBIM4, LITAF, RPS27A, NDUFAB1, EIF3F, CPA4, RPS12, CSNK2B, ZMPSTE24, ITGA2, SRP14, TMEM87A, IGFBP4, HARS1, IMP3, PTPRK, PIGY, RPL24, CPNE3,
SOD1, ECH1, PRNP, ITGB1, KRT7, RPSA, OSTF1, CSTB, BGN, ANXA1, DYNLL1, SDF2L1, SEC61G, RPL18, C12orf57, RPL5, IGF2R, COL6A3, ACTA1, HEBP2, NFKBIA, SNRPG, BANF1, SS18L2, SLC7A5P2,
ADM, ATP5PF, NDUFS4, ACTN4, DARS1, OSTCP2, ARPC2, OSTC, CAP1, UBB, RPL32, EIF1, TMSB10, TNFRSF12A, BNIP3, DDX3X, RPL35A, LGALS1, RPL12, SEM1, RPL19, LAIR1, TRAM1, ATP6V1D, PUF60,
RPS3, COX5B, CTHRC1, RPL36AL, PSMD2, SRSF5, NOL7, TSPO, MT2A, NDUFB5, RPS10, FHL2, KPNA4, CHIC2, RPL13AP3, H3P6, ATG101, THBS1, GABRP, DUSP1, DIMT1, USO1, RPL17, UBC, MYH9,
RNF181, RPL15, PFN1, ATP5F1A, ARPC1A, TUBB3, ENY2, TNFRSF21, IGFBP5, THBS2, RPL21, CALM2, SMS, SPATS2L, BASP1, RPL22, PTTG1IP, ACTR2, FAM120A, NPC2, TUBA1A, CDH1, TFRC, COX6C, BSG,
NPM3, P4HB, LAMC1, SHROOM3, NRIP1, OAZ1, TXN, SLC39A1, IL11, EIF4B, TNFAIP3, CSRP1, COL1A1, SRP9, SARNP, PDCD6, SLC16A3, COPB2, TOMM20, RPS27L, RPL34, UQCRH, PSMD14, SERPINE1, ARID5B,
TPM2, LAMTOR5, SLIRP, RPL35, GTF2F2, MRPS22, RPL41, ARHGDIB, ATP5F1EP2, PPP1R14B, CREB3L2, RWDD1, RPS15, RPL38, HSPE1, RPL10A, EMC4, EFEMP1, PDGFRB
